# MAP3K10

Organism: Homo sapiens
Source: Harmonizome dataset LINCS L1000 CMAP CRISPR Knockout Consensus Signatures
Set type: gene perturbation
Association: gene-gene associations by differential expression of gene A following perturbation of gene B
Measurement: gene expression by L1000 assay

mitogen-activated protein kinase kinase kinase 10. The protein encoded by this gene is a member of the serine/threonine kinase family. This kinase has been shown to activate MAPK8/JNK and MKK4/SEK1, and this kinase itself can be phoshorylated, and thus activated by JNK kinases. This kinase functions preferentially on the JNK signaling pathway, and is reported to be involved in nerve growth factor (NGF) induced neuronal apoptosis. [provided by RefSeq, Jul 2008] (NCBI Entrez Gene Database, 4294)

Increased expression (249):
ISG15, IFI6, CD58, IFIT1, IFI27, CXCL14, HSPA1A, MX1, MIR22HG, PLAAT3, H2BC5, GUCY1A1, CRIP1, IFI44L, NRCAM, IFIT3, IRF7, XIC, HEY1, THBS2, DMTF1, IFI44, EVI2A, HERC5, YTHDF1,
H2BC12, CADM1, H1-2, ASS1, QPRT, H2AC6, MAP4K4, L1CAM, GPX3, VAMP8, HOXC6, DDIT3, LAMP5, NUAK1, SOWAHC, CDKN1A, ARMCX6, PIEZO2, CMAHP, LMCD1, VDAC1, MAFB, AKR1C3, TSPAN31, FOLR1,
DYNLL1, JUNB, KLF4, WWC1, SNAP25, CHIC2, GSTM3, ASPN, CGA, HSPB1, MGLL, ATF3, GADD45A, ARMCX1, PMAIP1, CHAC1, NSG2, MYO1B, KLF6, IFIT5, PIP4K2C, RRAGC, NNMT, TFPI2, AQP3,
SARS1, ADM, UPP1, PFDN4, PLIN2, THBS4, GMFG, MAL, AEBP1, LY6E, ARHGAP29, TENT5A, HMOX1, HERC6, REEP1, NUDT9, CORO1C, EIF5A, AKR1C1, C21orf91, CD34, COL11A1, FBP1, SST, ABCG1,
CGRRF1, OAS1, RTN2, ADGRF5, MFAP3L, DNAJC1, RSAD2, PLEKHM1, AKR1C2, S100A10, IGSF3, DNAJB6, EPCAM, SPINK2, KLF10, PXDC1, CRYAB, TPBG, KLF9, NPC1, SLC25A46, INHBA, ENPP1, IFI35, CTDSP2,
GSTO1, TXNDC9, SP110, MVP, TFPI, CTSV, TUFT1, SORBS3, GSTZ1, AKAP8L, ETFB, SDC4, TBCC, ATP6V1G1, DNAJB1, BAMBI, ISG20, BHMT, F2RL1, MX2, PSMA7, EEF1A2, CTNNAL1, SCUBE2, GNAS,
HSPB8, RFTN1, EGR1, TIMM8B, NPY1R, DUSP5, MRPL18, EMC3, BGN, ERAP2, PDE2A, RAB29, BMP7, GULP1, TIAL1, H2AC8, CTSA, THBD, GPATCH2, MAST4, CEBPG, NMNAT2, PHLDA1, FLRT3, SAT1,
H2BC9, IL17RB, HTATIP2, DCLK1, ARL6IP5, UTP3, HDAC9, UCP2, MAP1LC3B, RPL26L1, RGS16, AKAP12, ALDH7A1, IFIT2, SCGN, EMP2, SNAI2, RALA, TSC22D3, RHOBTB3, IRF9, HSPA8, THBS1, SULT1C2, GPRC5C,
PLA1A, PLPPR4, GADD45B, CGGBP1, NCALD, CLEC2B, RIPK2, RPP38, AMIGO2, OAS2, MRPS16, MAOA, TJP2, GLIPR1, CHRNA3, SH3GLB1, CTSL, CHN2, ATP6V1C1, AQP1, ARMCX3, ARHGEF2, FOS, BST2, COMP,
ZIC1, ALCAM, MICAL2, RAP1GAP2, AP1M2, CD36, MCUR1, CPVL, SLC38A2, FST, METTL1, SNAP29, CSRP2, P4HA2, LMO3, NSA2, SFXN3, NXN, LRRC15, GOLT1B, PLEC, COX7A2L, PPP1R3C, WFDC1

Decreased expression (250):
RARRES1, RPS4Y1, PCNA, OLFM4, S100A9, LTF, S100A8, CHI3L1, EIF1AY, GABRP, SFRP1, CSTA, ALDH1A2, TPM2, G3BP1, ANPEP, MMP12, LYZ, PRTN3, KRT14, UAP1, AGPAT5, CEACAM5, NUSAP1, COL4A6,
SLC16A1, TBC1D31, S100A12, ALDH1A1, HNRNPA3, DZIP1, SERPINB3, LEF1, GOLM1, SLC5A6, PDGFD, FERMT1, ST6GAL1, RAB11A, SUB1, ALDH1A3, PRKDC, GLCE, ADAMDEC1, SRD5A1, TRIP13, PRC1, COL1A2, KCNJ2, CALR,
KRT5, NRN1, XK, SOX11, SLC6A8, SEMA3C, SNRPB, KRT15, PSIP1, SMCHD1, ANP32E, EPHB2, AKAP7, CCNA2, ACAP2, LCN2, TUBB4B, CHIT1, E2F2, CD14, TYMS, ADGRL2, LY6D, FGG, LRIG1,
ANP32A, PTPRA, MARCKSL1, HMGB3, H2AX, CLPX, ATP11B, NMT2, IVNS1ABP, HSD11B1, MUC4, SUCLG2, SORL1, FBXW2, FCGRT, DMXL1, NACC2, PRKCA, CADPS2, TMEM45A, CYP4F3, RFC3, RBM38, CDC42EP4, SRGN,
MPP1, NR2F1, PLCB4, EFEMP1, NR3C2, TCN1, COL4A5, CEACAM6, VPS13C, TUT4, GMDS, CSRP3, MED22, CES1, PLAGL1, CHSY1, SKP2, NIPSNAP2, GCA, PGM1, RBM47, WT1, CSF2RB, PRDX2, TMEM231,
GAS1, ELANE, PBX1, GCLM, MEIS2, PI3, C1RL, GPD1L, CYP1B1, RUBCNL, EREG, PAPSS1, SELENOP, RASSF2, MSMB, AZF1, TIA1, IL18RAP, FEM1B, FCER1G, CDC20, ME2, NES, TCF12, HBD,
SYNM, LIG1, HDAC4, RECK, TLR1, SERBP1, MLEC, SOD2, RGCC, NCAPD3, SIRPA, MNDA, ADORA2B, PKM, HS3ST1, LTA4H, SETBP1, NUCKS1, EFHD2, KRT13, RTN3, FLOT2, BPIFA1, NOVA1, BTBD2,
NAMPT, MYB, MUC5B, HSPA4L, HLA-DQA1, CEP68, TUBB3, C5AR1, PGAP1, KRT6A, PADI2, SPARC, UBE2J1, CXCL5, ADAM10, NTS, RNF130, CEACAM7, ALDH3A1, GZMB, NAA15, RNPEP, MANSC1, RRM2, COG5,
SLC22A4, CLEC5A, CHD9, CCND2, TRIM29, PHKB, SLC23A2, MPZL2, TNKS, GPATCH8, UBE3C, CFD, E2F5, BCLAF1, DHRS3, PKP2, ZMIZ1, DHRS9, ITGB2, ACADVL, PPP2R5C, PAFAH1B1, PRKAR2B, FCER1A, CXCL1,
CPA3, CDH17, ACAD8, SERPINB4, CLCA2, IRAK3, MEOX2, LMNB1, CD74, PRF1, LTBP1, ATP6V0E2, CXCL6, TSEN2, LGALS4, ACSL5, CLCA4, ALDH9A1, KIF11, PLBD1, TBL1XR1, FCGBP, MCM6, CSGALNACT1, PRKD3

Link: https://ncbi.nlm.nih.gov/gene/4294
